Organism: Homo sapiens
Source: Harmonizome dataset Carcinogenome Chemical Perturbation Carcinogenicity Signatures
Set type: small molecule perturbation
Association: gene-small molecule perturbation associations by differential expression of gene following small molecule perturbation
Measurement: gene expression by L1000 assay

Increased expression (8):
CXCR4 CDCA4 PNKP ADGRE5 UBR7 SDHB WIF1 USP39

Decreased expression (22):
- BASP1 (brain abundant membrane attached signal protein 1)
- TIMM9 (translocase of inner mitochondrial membrane 9)
- PYGL (glycogen phosphorylase L)
- PCNA (proliferating cell nuclear antigen)
- FAIM (Fas apoptotic inhibitory molecule)
- RPA3 (replication protein A3)
- PANK2 (pantothenate kinase 2)
- ATP11B (ATPase phospholipid transporting 11B (putative))
- TMEM260 (transmembrane protein 260)
- CANT1 (calcium activated nucleotidase 1)
- SNRPB2 (small nuclear ribonucleoprotein polypeptide B2)
- ARID4B (AT-rich interaction domain 4B)
- EPS8L2 (EPS8 signaling adaptor L2)
- PTPRK (protein tyrosine phosphatase receptor type K)
- DDRGK1 (DDRGK domain containing 1)
- UBOX5 (U-box domain containing 5)
- RALGDS (ral guanine nucleotide dissociation stimulator)
- SLC7A9 (solute carrier family 7 member 9)
- TMEM94 (transmembrane protein 94)
- LRRC8D (leucine rich repeat containing 8 VRAC subunit D)
- ZNF667 (zinc finger protein 667)
- WNT11 (Wnt family member 11)

Gene list: CRCGN015_MCF10A.WT.HP_24H:M20
mestranol 32.62 um perturbation at 24 h in MCF10A.WT.HP (Carcinogenome)
